Organism: Homo sapiens
Source: Enrichr library LINCS L1000 Chem Pert
Set type: genes differentially expressed after treatment with a drug or compound
Resource: https://clue.io/

Up-regulated or higher (24):
- ACSF2 (acyl-CoA synthetase family member 2)
- ASRGL1 (asparaginase and isoaspartyl peptidase 1)
- ATXN1 (ataxin 1)
- C5 (complement C5)
- CCDC144A (coiled-coil domain containing 144A)
- CDHR1 (cadherin related family member 1)
- CHST5 (carbohydrate sulfotransferase 5)
- EDA2R (ectodysplasin A2 receptor)
- EPN2 (epsin 2)
- FRS3 (fibroblast growth factor receptor substrate 3)
- GDI2 (GDP dissociation inhibitor 2)
- MGRN1 (mahogunin ring finger 1)
- MNAT1 (MNAT1 component of CDK activating kinase)
- PKLR (pyruvate kinase L/R)
- PLS1 (plastin 1)
- PLXNA1 (plexin A1)
- RFPL2 (ret finger protein like 2)
- RFX1 (regulatory factor X1)
- RPA2 (replication protein A2)
- SDHAF3 (succinate dehydrogenase complex assembly factor 3)
- SLC22A1 (solute carrier family 22 member 1)
- SLC25A13 (solute carrier family 25 member 13)
- SLC29A1 (solute carrier family 29 member 1 (Augustine blood group))
- SLC30A10 (solute carrier family 30 member 10)

Down-regulated or lower (1):
AOX1

Gene list: CPC012 A375 6H-BRD-K00486725-10.0
